Organism: Homo sapiens
Source: Harmonizome dataset LINCS L1000 CMAP Signatures of Differentially Expressed Genes for Small Molecules
Set type: small molecule perturbation
Association: gene-small molecule associations by differential expression of gene following small molecule perturbation
Measurement: gene expression by L1000 assay

Increased expression (108):
- 1060P11.3
- ALDH2 (aldehyde dehydrogenase 2 family member)
- AREG (amphiregulin)
- ATF3 (activating transcription factor 3)
- ATP6V1C1 (ATPase H+ transporting V1 subunit C1)
- BAG3 (BAG cochaperone 3)
- BCAS2 (BCAS2 pre-mRNA processing factor)
- BEX1 (brain expressed X-linked 1)
- BEX4 (brain expressed X-linked 4)
- BTG1 (BTG anti-proliferation factor 1)
- BTG2 (BTG anti-proliferation factor 2)
- CA12 (carbonic anhydrase 12)
- CA2 (carbonic anhydrase 2)
- CADM1 (cell adhesion molecule 1)
- CD24 (CD24 molecule)
- CD36 (CD36 molecule (CD36 blood group))
- CD52 (CD52 molecule)
- CD9 (CD9 molecule)
- CEP15 (centrosomal protein 15)
- CGRRF1 (cell growth regulator with ring finger domain 1)
- CHIC2 (cysteine rich hydrophobic domain 2)
- CHMP4A (charged multivesicular body protein 4A)
- COL10A1 (collagen type X alpha 1 chain)
- COL11A1 (collagen type XI alpha 1 chain)
- CPE (carboxypeptidase E)
- CRABP1 (cellular retinoic acid binding protein 1)
- CRABP2 (cellular retinoic acid binding protein 2)
- CSRP2 (cysteine and glycine rich protein 2)
- DDIT3 (DNA damage inducible transcript 3)
- DHRS2 (dehydrogenase/reductase 2)
- DKK3 (dickkopf Wnt signaling pathway inhibitor 3)
- DNTT (DNA nucleotidylexotransferase)
- DNTTIP2 (deoxynucleotidyltransferase terminal interacting protein 2)
- DUSP1 (dual specificity phosphatase 1)
- EFHD1 (EF-hand domain family member D1)
- F11R (F11 receptor)
- FN1 (fibronectin 1)
- FOXO1 (forkhead box O1)
- FST (follistatin)
- GADD45B (growth arrest and DNA damage inducible beta)
- GEM (GTP binding protein overexpressed in skeletal muscle)
- GJA1 (gap junction protein alpha 1)
- GLUL (glutamate-ammonia ligase)
- GTF2B (general transcription factor IIB)
- H1-2 (H1.2 linker histone, cluster member)
- H2BC12L (H2B clustered histone 12 like)
- H2BC5 (H2B clustered histone 5)
- HES1 (hes family bHLH transcription factor 1)
- HIC2 (HIC ZBTB transcriptional repressor 2)
- HMOX1 (heme oxygenase 1)
- HPRT1 (hypoxanthine phosphoribosyltransferase 1)
- HS2ST1 (heparan sulfate 2-O-sulfotransferase 1)
- HSD17B6 (hydroxysteroid 17-beta dehydrogenase 6)
- HSP90AB1 (heat shock protein 90 alpha family class B member 1)
- HSPA2 (heat shock protein family A (Hsp70) member 2)
- HSPH1 (heat shock protein family H (Hsp110) member 1)
- IFIT1 (interferon induced protein with tetratricopeptide repeats 1)
- IGHM (immunoglobulin heavy constant mu)
- IL7R (interleukin 7 receptor)
- INHBA (inhibin subunit beta A)
- IPO13 (importin 13)
- JCHAIN (joining chain of multimeric IgA and IgM)
- KLK5 (kallikrein related peptidase 5)
- KRAS (KRas proto-oncogene, GTPase)
- KRT14 (keratin 14)
- KRT5 (keratin 5)
- KRT6B (keratin 6B)
- LAMP1 (lysosome associated membrane protein 1)
- LAMP2 (lysosome associated membrane protein 2)
- LST1 (leukocyte specific transcript 1)
- MIR22HG (MIR22 host gene)
- MOSPD1 (motile sperm domain containing 1)
- MTF2 (metal response element binding transcription factor 2)
- MX1 (MX dynamin like GTPase 1)
- MZB1 (marginal zone B and B1 cell specific protein)
- NEDD4L (NEDD4 like E3 ubiquitin protein ligase)
- NFATC4 (nuclear factor of activated T cells 4)
- PEG10 (paternally expressed 10)
- PELI1 (pellino E3 ubiquitin protein ligase 1)
- PLPBP (pyridoxal phosphate binding protein)
- PRKCI (protein kinase C iota)
- PRRC2C (proline rich coiled-coil 2C)
- PXDN (peroxidasin)
- PXMP2 (peroxisomal membrane protein 2)
- QKI (QKI, KH domain containing RNA binding)
- RGCC (regulator of cell cycle)
- RGS2 (regulator of G protein signaling 2)
- SCGB2A1 (secretoglobin family 2A member 1)
- SERPINA1 (serpin family A member 1)
- SFN (stratifin)
- SFRP1 (secreted frizzled related protein 1)
- SH3TC1 (SH3 domain and tetratricopeptide repeats 1)
- SLC38A1 (solute carrier family 38 member 1)
- SLC7A7 (solute carrier family 7 member 7)
- SPINK1 (serine peptidase inhibitor Kazal type 1)
- TAGLN (transgelin)
- THBS1 (thrombospondin 1)
- TPP1 (tripeptidyl peptidase 1)
- TPR (translocated promoter region, nuclear basket protein)
- VCAN (versican)
- VTCN1 (V-set domain containing T cell activation inhibitor 1)
- XIST (X inactive specific transcript)
- YBX3 (Y-box binding protein 3)
- ZC3H15 (zinc finger CCCH-type containing 15)
- ZNF165 (zinc finger protein 165)
- ZNF292 (zinc finger protein 292)
- ZNF331 (zinc finger protein 331)
- ZNF91 (zinc finger protein 91)

Decreased expression (71):
TOP2A, GRIA2, ABL1, EPN2, TNFAIP2, WNT5A, PLK1, TSPAN8, DBN1, TBC1D16, CADPS2, TAX1BP3, CFB, FIS1, EDF1, SCD5, SORD, TNS1, MAF, SLC25A11, RRP1B, TGM2, CCDC85B, MLEC, UBE2S,
PLSCR3, F12, PTGES, RPS11, ATP5F1D, SLCO1B3, DDX3Y, SOX11, KDM5D, BMI1, CCND1, STX1A, LIMA1, CAPNS1, MAGEA3, ZNF512B, HBB, CAMSAP2, PRMT1, TUBB, ACLY, NBN, MTCL1, S100A11, COX8A,
GNG12, KAZN, IGFBP6, PLAC8, FPGS, ASS1, C2CD2, MSL1, AUTS2, LGR5, MXRA7, CHAC1, DST, TSPO, LDLRAP1, AHNAK2, MAGEA6, FXYD5, PODXL, ANKRD10, GRWD1

Gene set: BRD-K74402642_Chemistry 2804_RKO_6.0_h_10.0_um
